rimexolone-3516
Homo sapiens, Harmonizome dataset CMAP Signatures of Differentially Expressed Genes for Small Molecules

Set type: small molecule perturbation
Association: gene-small molecule associations by differential expression of gene following small molecule perturbation
Measurement: gene expression by microarray

Increased expression (99):
PXN, HIC2, DNAJB12, CALD1, PTCRA, FBXO41, TBR1, SORBS3, KHSRP, CEMP1, MST1L, TGM2, MTSS2, DNAI4, HERC3, TENM4, IGLJ3, SWAP70, EVI2B, PTGES, GRM3, SCGB1D1, ZFP37, FGL2, CTSS,
EPB41L1, KIF17, SNED1, SRSF7, MGAM, CD209, RAB3B, ACAP1, CUX2, ZNF423, RGS2, PER1, TRMT9B, EMX1, GPR15, IDUA, FST, BCAP29, GALNT12, HPCA, NAG18, LINC00574, IFI27, STS, MAP4K1,
RNF122, STARD8, IL6R, COL3A1, SNCA, TK2, ARPIN, FBXW4P1, MAPK8IP3, PRB3, L3MBTL1, ARHGEF1, SETD1A, AQP7, PAPOLA, CD177, ST6GAL1, NOS1AP, LRRK1, LONRF3, CAPN9, TRAV8-3, DDR1-DT, TMPRSS4, GPR20,
ABCA7, TNK2, PDIA2, TRPC3, PKD2L2, TMPRSS15, RASSF2, PPIL2, PIP5K1A, CDH6, UGT2B15, PLAGL1, FAM186A, NIN, THEMIS2, ACAA2, KCNS1, ATP2B2, NCOA2, MAPK7, EWSR1, COL6A2, DPYSL3, TRPV1

Decreased expression (100):
ABHD17B, ACADSB, ACYP2, ADGRG2, AMDHD2, ANKZF1, ANXA2P3, ATAD5, ATXN2, B3GALT4, BTF3P12, C10orf95, CCDC186, CDK5RAP2, CENPO, CEP97, CLCN5, COL9A2, CST6, CTDP1, EFHD2, EFNA3, ELK4, ERCC4, EXOC5,
FBXO31, FLCN, FNTB, FOLR1, GABRB2, GATC, GDAP1, GNA13, GTF2I, GUCY1B2, H2BC4, HSD17B1, HSD17B8, IGFBP6, JUNB, KCTD20, KDM8, KIF13A, KLC2, KLF2, KLK5, LAMB3, LARP6, LIN7A, LINC03124,
LOC390998, LRRC20, LUZP1, MAD1L1, MAGI1, MCC, MFAP2, MRNIP, MUL1, MVD, NDE1, NT5DC3, NUP42, OR7E47P, PELI1, PIM2, PMCH, PMP22, PPP2R1A, PPP4R3B, PRELID3A, PRPH, PTP4A3, RAB11FIP5, RASA2,
REM1, RPGRIP1L, RUSC2, SCRN3, SLC68A1, SMUG1, SPINK4, STAG3, TCP10L3, TMSB15A, TOM1, TUBA3D, TUBA4A, TUT1, VASH1, WDR18, WLS, ZDHHC14, ZNF253, ZNF37BP, ZNF442, ZNF480, ZNF557, ZNF675, ZNF8
